(R)-Verapamil (hydrochloride)_SW 1271
Homo sapiens, Harmonizome dataset Tahoe Therapeutics Tahoe 100M Perturbation Atlas

(R)-Verapamil (hydrochloride) perturbation in SW 1271 cell line (Tahoe Therapeutics)

Set type: drug perturbation
Association: gene-drug perturbation associations by differential expression of gene following drug perturbation
Measurement: gene expression by RNA-seq

Increased expression (100):
TXNRD1, ANKRD28, BIRC3, CD44, ITGA2, CXCL8, TAF1D, CHD1, SMAD3, NFAT5, SMYD3, AKAP12, PBX3, FMNL2, YAP1, PDE4D, ELL2, ITGB1, CRIM1, CEP295, ANLN, HSP90AB1, DYNC1H1, PRRC2C, RPS12,
YBX3, MATR3, MRE11, ARRDC3, ETS1, DENND4A, MARCHF4, TM9SF2, MCL1, PPIG, NCEH1, RNF145, ANKIB1, ATAD2B, YWHAG, TSC22D2, NAMPT, ATP2B1, ADAM17, ARL15, PRPF8, FLNB, CSNK1A1, ANKRD36C, TOP2A,
ANO6, PHC3, SCAF8, HUWE1, KTN1, RAB10, WNK1, ITPR2, TPX2, NCAPD2, IGFBP3, BAZ2B, CORO1C, SVIL, STK24, NONO, DNAJC5, ABL2, AKAP13, ANKS1A, ESYT2, CENPE, KIF5B, ACTN1, BCLAF1,
PCCA, MED13, TMF1, IGF1R, RPS4X, CNKSR3, IL6ST, MKI67, BCL2L1, GIGYF2, TXNIP, LRPPRC, RB1CC1, CENPF, PTK2, PANX1, EFNA5, CAPRIN1, MTREX, PHIP, PRKN, KMT2D, KIF4A, TMX4, IGF2BP3

Decreased expression (100):
- GAPDH (glyceraldehyde-3-phosphate dehydrogenase)
- TMSB10 (thymosin beta 10)
- TPT1 (tumor protein, translationally-controlled 1)
- HSP90B1 (heat shock protein 90 beta family member 1)
- HSPA5 (heat shock protein family A (Hsp70) member 5)
- VIM (vimentin)
- INTS6 (integrator complex subunit 6)
- PTMA (prothymosin alpha)
- HMGA2 (high mobility group AT-hook 2)
- AHNAK (AHNAK nucleoprotein)
- LOC112694756 (uncharaterized LOC112694756)
- PLOD2 (procollagen-lysine,2-oxoglutarate 5-dioxygenase 2)
- ZBTB20 (zinc finger and BTB domain containing 20)
- FNDC3B (fibronectin type III domain containing 3B)
- ANXA2 (annexin A2)
- LDHA (lactate dehydrogenase A)
- ATG7 (autophagy related 7)
- PCNX4 (pecanex 4)
- FMN1 (formin 1)
- DENND1A (DENN domain containing 1A)
- CANX (calnexin)
- RAI14 (retinoic acid induced 14)
- MTHFD1L (methylenetetrahydrofolate dehydrogenase (NADP+ dependent) 1 like)
- DDX17 (DEAD-box helicase 17)
- ZC3HAV1 (zinc finger CCCH-type containing, antiviral 1)
- MAP1B (microtubule associated protein 1B)
- RPLP1 (ribosomal protein lateral stalk subunit P1)
- UBE2E2 (ubiquitin conjugating enzyme E2 E2)
- NUFIP2 (nuclear FMR1 interacting protein 2)
- LPP (LIM domain containing preferred translocation partner in lipoma)
- N4BP2L2 (NEDD4 binding protein 2 like 2)
- RPL35A (ribosomal protein L35a)
- IARS1 (isoleucyl-tRNA synthetase 1)
- TANC2 (tetratricopeptide repeat, ankyrin repeat and coiled-coil containing 2)
- PKM (pyruvate kinase M1/2)
- RALY (RALY heterogeneous nuclear ribonucleoprotein)
- VCL (vinculin)
- HILPDA (hypoxia inducible lipid droplet associated)
- GNAS (GNAS complex locus)
- TPI1 (triosephosphate isomerase 1)
- LRCH3 (leucine rich repeats and calponin homology domain containing 3)
- TMEM263 (transmembrane protein 263)
- ERCC6L2 (ERCC excision repair 6 like 2)
- PGK1 (phosphoglycerate kinase 1)
- FTH1 (ferritin heavy chain 1)
- PCED1B (PC-esterase domain containing 1B)
- MARCKS (myristoylated alanine rich protein kinase C substrate)
- CAVIN1 (caveolae associated protein 1)
- AEBP2 (AE binding protein 2)
- ENO1 (enolase 1)
- BSG (basigin (Ok blood group))
- ZMYND8 (zinc finger MYND-type containing 8)
- KCNMA1 (potassium calcium-activated channel subfamily M alpha 1)
- RNF213 (ring finger protein 213)
- ERO1A (endoplasmic reticulum oxidoreductase 1 alpha)
- UTRN (utrophin)
- DNER (delta/notch like EGF repeat containing)
- EGR1 (early growth response 1)
- SERPINE2 (serpin family E member 2)
- APOLD1 (apolipoprotein L domain containing 1)
- DPYD (dihydropyrimidine dehydrogenase)
- RPS6KA2 (ribosomal protein S6 kinase A2)
- LRRFIP1 (LRR binding FLII interacting protein 1)
- SPDYA (speedy/RINGO cell cycle regulator family member A)
- TPM4 (tropomyosin 4)
- CALM1 (calmodulin 1)
- ATM (ATM serine/threonine kinase)
- RPS6 (ribosomal protein S6)
- ATF7IP (activating transcription factor 7 interacting protein)
- P4HB (prolyl 4-hydroxylase subunit beta)
- IGF2 (insulin like growth factor 2)
- PRR16 (proline rich 16)
- LCORL (ligand dependent nuclear receptor corepressor like)
- SLC25A37 (solute carrier family 25 member 37)
- NALCN (sodium leak channel, non-selective)
- CD55 (CD55 molecule (Cromer blood group))
- GPC6 (glypican 6)
- CNOT2 (CCR4-NOT transcription complex subunit 2)
- BTG1 (BTG anti-proliferation factor 1)
- PHF3 (PHD finger protein 3)
- RPLP0 (ribosomal protein lateral stalk subunit P0)
- RPL34 (ribosomal protein L34)
- SRGAP1 (SLIT-ROBO Rho GTPase activating protein 1)
- ACTG1 (actin gamma 1)
- EIF1 (eukaryotic translation initiation factor 1)
- ANGPTL4 (angiopoietin like 4)
- TIAM2 (TIAM Rac1 associated GEF 2)
- TM4SF1 (transmembrane 4 L six family member 1)
- RPS13 (ribosomal protein S13)
- PYGL (glycogen phosphorylase L)
- PRKCA (protein kinase C alpha)
- TRIM56 (tripartite motif containing 56)
- THSD4 (thrombospondin type 1 domain containing 4)
- WWOX (WW domain containing oxidoreductase)
- P4HA1 (prolyl 4-hydroxylase subunit alpha 1)
- DNAAF9 (dynein axonemal assembly factor 9)
- ZNF638 (zinc finger protein 638)
- CSDE1 (cold shock domain containing E1)
- IMMP2L (inner mitochondrial membrane peptidase subunit 2)
- NEDD4 (NEDD4 E3 ubiquitin protein ligase)
